# Cell-essential genes in Hs 729.T

Organism: Homo sapiens
Source: BioGRID ORCS
Library: Avana (CRISPRn, knockout, Cas9)
Format: Pool, negative selection
Genes scored: 17670
Analysis: CERES
Hit criterion: Score.2 (FDR) < 0.05
Study: Meyers RM (2017), PMID 29083409

To identify gene hits at an FDR < 0.05, ORCS estimated FDRs for the CERES Avana dataset using customized gold-standard positive and negative sets of genes. The custom positive set included genes essential in at least 90% of cell lines in both the CERES Avana dataset (PMID:29083409) and the 10 lines included in Bertomeu et al. (PMID:29038160). The custom negative set included genes essential in zero cell lines from one of the two datasets and in <=10% of the other dataset.

Hits (1993):
RAN BUB3 POLR2L PSMA3 ATP6V0C PSMA6 CDC123 FAU WEE1 PSMD7 EIF2S1 CCT3 KIF11 RPL12 CCT4 CDC45 PCNA RACK1 ESPL1 SF3A1 RPS20 PAFAH1B1 RPS29 POLR2J POLR1C
SBDS SS18L2 DBR1 RRM2 NOP58 RFC3 SNRPA1 TBC1D3C NIP7 TRMT112 POLE2 MMS22L PPWD1 ETF1 MIS18A PSMD6 EEF2 TUBB RRM1 SNRPB DONSON TXNL4A DPAGT1 NCAPG DHX37
FARSB PLK1 XPO1 LUC7L3 RNPC3 PUF60 LRR1 ATP6V1B2 CHAF1B SARS1 VCP SNRNP200 PDCD2 UTP4 DDB1 GINS2 SNRPD1 CDK1 RPL23 AIRIM VPS25 SMU1 COPS6 DDX49 POLR3A
KPNB1 WDR82 PRPF19 COPB1 ANKLE2 SNRPE POLR3H BUD31 RFC2 RUVBL1 RPL8 CDC27 ATP6V1F CDCA8 PSMD14 PSMB6 AARS1 NUS1 SF1 SF3B3 SYS1 KIF18A RPL10A POLR2D LSM2
SRSF7 POLR3B NCBP2 DYNLRB1 INTS9 RBM22 PRPF8 CDAN1 ELOB TIMM10 CPSF4 DNAJC17 SNAPC1 PRELID1 PSMB5 PSMA1 MASTL HNRNPK PHF5A SNRPD2 PRPF31 SPC24 ARL2 TIMELESS PDRG1
RPL18 PSMD4 RPS9 CHMP2A NEDD1 SFPQ POLR2I H3C15 TBCB GUK1 RPL24 RPS11 SRSF2 HNRNPH1 ZMAT2 DNAJC9 XAB2 RNGTT RPS6 YARS1 SNRPF RPL9 ORC6 TRRAP GINS1
CDK7 UTP15 FEN1 SF3B5 RPL4 PSMA2 RPL37 RPA2 NOL10 CDC16 UBL5 TOP2A SNAPC3 XRCC6 PRPF38A LSM7 PRPF6 RPA1 GEMIN5 LTO1 EMC3 NUDT21 LSM8 NARS1 COPA
DTYMK PSMD1 DCTN5 DTL ATP6V0B PSMA5 MYC LYRM4 NEDD8 U2AF2 CDC5L ATP6V1A RPP40 CLNS1A MCM5 SF3A2 RUVBL2 SNAPC5 NFS1 COPG1 CENPW TUBGCP2 ALG11 SMC2 RPS19
TAF6 MDN1 SCAP RPAIN PPP2R1A SF3B1 NUP133 RPL7 ACTR2 WDR43 RPP21 CRCP DHX8 TCP1 ATP2A2 PFDN2 PSMG4 PMPCB NAE1 SNU13 MED30 NACA PDCD11 CCNA2 FBL
ISCU RPS13 POLD3 SOD1 PSMB3 UBTF PCBP2 HAUS5 DDX55 RPS16 CDC20 CDT1 SUPT6H MED11 GTPBP4 ZPR1 PELP1 COPB2 POLR2A PAK1IP1 PRPF38B MAK16 HSPA9 BIRC5 PSMD13
TONSL POP5 COPS5 SAE1 SF3B4 SMN2 SAP30BP TRNT1 CHMP6 KARS1 PSMD3 POLR2B WDR75 TARS1 PPP1R8 AURKA CNOT3 MCM7 DDX41 SMC4 RPS3A NUP88 NUP93 EIF3A RPL3
POLR2E INTS11 CTCF SDE2 SEC13 DUT PWP2 POLE CSNK2B RRP12 NELFB UTP20 COPS8 GPN3 SNRPG HSPE1 HAUS1 SRSF3 RPLP2 CLP1 SEM1 ANAPC11 MTBP NUF2 RAE1
CIAO3 CHEK1 SNRNP25 CIAO1 RPL32 PSMA7 SNW1 WDHD1 NOP56 RPL31 CARS1 CIAO2B RPLP0 NUP43 MMS19 UBE2M CENATAC EIF3D HEATR1 ARMC7 DDX56 CPSF3 XRN2 CKAP5 SNRNP70
RCC1 GPN1 FDXR TRAPPC4 TRIAP1 SRSF11 RPS3 CDC23 RBM39 HSPA5 NSF CFAP298 RACGAP1 EXOSC6 RPS27A PAXBP1 RAD21 ZNHIT2 ALG2 ECD POLD1 ACTL6A EFTUD2 YKT6 PPP1R12A
ERH AURKB RPL27 GGPS1 RBM25 HYOU1 MTOR IMP4 TSR1 CPSF1 LONP1 RABGGTA TRAPPC1 TRAIP DYNC1I2 RPL14 DDX10 DHX33 INTS3 TERF2 RPL5 POLR2C NAA50 RSL24D1 SNAPC2
SEC61A1 PCBP1 PABPC1 TUT1 SPOUT1 SSU72 YJU2 RPL19 PSMB4 OSGEP YPEL5 NOP16 EIF2B3 DDX54 PRIM1 EXOSC8 GSPT1 ALDOA POLR1A DCLRE1B CPSF2 POLR3K NCAPH2 CWC22 SLC39A7
TBC1D3H RPA3 TRAPPC11 BUD23 URB1 CDC7 RPL36 RRS1 PSMD11 SRBD1 PSMA4 MED8 NUP205 EIF3B RPS15A MCM2 SBNO1 GNB1L ATP6V1G1 CHAF1A RPS17 WDR55 UBE2N SRP54 EIF3CL
RPL11 WDR77 MSTO1 AFG2B GAPDH TBL3 TOMM22 DNM2 SNRNP35 WBP11 RPAP1 CCT2 HARS1 U2AF1 GEMIN6 MARS2 BUB1B NDOR1 RBM48 MVK SNRPC TAF1C CENPN ZMAT5 NUP85
MIS18BP1 CDC42 DHDDS PRC1 SMG6 NCBP1 SUPT5H PHB1 EIF4A3 UBR4 EIF1AD NAA15 GPN2 YARS2 VMA22 SCFD1 RPS25 ELP5 THOC7 EPRS1 NCAPD3 ROMO1 ATL2 SENP6 RPL17
CSTF1 RABGGTB RPL37A SART3 NIFK TANGO6 CHERP UBA2 DAD1 SYMPK IPO7 ARIH1 RPS8 PSMC6 PPA1 NOL9 SHQ1 SSRP1 EIF3I KIN SMARCB1 EIF6 OIP5 COG3 RPS14
CENPK CHMP3 ACTR1A PSMC5 FNTB ELAC2 FOXD4 PPP1R10 TAMM41 CLTC TRAPPC3 PHB2 SEPHS2 TBCA KRR1 PRMT5 MTREX WDR5 PAM16 TPX2 DPH3 WDR74 SF3A3 GTF2B FERMT2
RBM14 FANCM MRPL33 HDAC3 PMPCA SPC25 TNPO3 TXN NRDE2 SON RPS28 GTF2A2 ECT2 CHTF18 VHL EEF1A1 SMNDC1 ANAPC4 MCM4 SF3B2 GINS3 NOP2 RPL35 RPL13 CHD4
INTS7 TARDBP RPL7A RPL27A NRF1 EIF5 WDR18 RPN1 ZBTB11 CTNNBL1 RBBP5 USP5 TBCD SRSF1 TBCC TINF2 BRF2 PCF11 MAD2L2 ELP6 NOP10 NPLOC4 AQR HINFP NMD3
UFD1 EIF2B2 CDC6 RBBP6 VPS41 INTS1 MFAP1 TOMM40 CEBPZ RPL38 GTF3A DSCC1 IK ALG14 METTL16 CRNKL1 URM1 RNPS1 TTC27 INTS5 WDR7 VPS51 THAP1 POLR2K HNRNPU
BMS1 ARCN1 IARS2 POLR3F CUL1 SEPSECS KIF23 RMP64 ISY1 THOC3 DYNC1H1 KTI12 AHCTF1 NHLRC2 QARS1 WDR12 NDC80 BOP1 PKMYT1 FCF1 RSL1D1 DHX15 PLK4 LSM3 DDX51
PFDN6 PSMD12 USP36 ANAPC2 DSN1 SRRM1 RPP30 RBM17 TUBGCP5 RAD9A MARS1 MED6 TPT1 TMED2 RPL18A SLC7A6OS U2SURP PPP1R7 PES1 WDR73 NOC3L BORA RANGAP1 POLR2G CSE1L
AKIRIN2 CACTIN GRB2 EXOSC4 SMG1 POLE3 INCENP CUL2 POLR1H ANAPC1 COPS3 ALG1 HNRNPM NUP214 RFC5 CDC73 ELP1 SEC61G GPS1 PSMB2 VIRMA SF3B6 SKP2 WARS1 CDCA5
CTR9 HJURP GRPEL1 SYF2 TPR PSMC3 CTU2 INTS6 EXOSC2 NCAPD2 GEMIN4 PGS1 MRPL21 POLR2F INTS4 NOC4L POLR1F RPS15 RPS7 SRP14 DR1 ELP3 TMED7 PRELID3B H2BC11
NLE1 EIF3E BRIX1 SNRNP27 DARS1 NVL MED17 MNAT1 SNRPD3 PDAP1 INTS8 IARS1 CHMP4B TTI1 TMA16 PYROXD1 POLR1B CDK9 PSMG3 SMC3 CHTF8 ATP6V1C1 PRMT1 TP53RK TUBGCP6
PTPMT1 PSTK CIAPIN1 TIMM13 EIF3H VARS1 BARD1 UBE2I BANF1 NBAS MCM6 SNAP23 TOMM20 PFDN1 HNRNPC IMP3 RBBP4 UFM1 NCAPG2 COPZ1 FMC1-LUC7L2 ABCE1 RPL23A PPP4C VRK1
DCTN6 CDIPT GTF2E1 XPO5 TXNRD1 PMF1 CENPA TICRR VPS33A ITGAV DDX42 RBM8A EXOSC10 NUP54 RPN2 CNIH4 ANAPC15 NUP62 TOP3A PI4KA PSMB7 SUPV3L1 HSD17B12 ATR SETD1A
EMC7 TFIP11 GARS1 PPP1R2 DDX23 TOPBP1 HSPD1 PFN1 UPF2 IPO13 CHMP5 ILF3 IPO9 BANP EP400 TUBG1 TFDP1 CCNH TOP1 GINS4 USPL1 STX5 CFAP20 FAM86B1 EXOSC5
RCL1 LETM1 ILF2 PRPF3 DDX24 ZCRB1 NUCLEOLIN ST20-MTHFS DDX19A IPO11 URI1 FANCF DDX18 E2F3 NSMCE3 PAF1 PPP1R11 AFG2A ACTR6 CCAR1 TLN1 ATP6V1E1 POLA2 SNUPN FXN
MCMBP MEPCE DMAP1 NOTCH2NLA TXNL4B NUTF2 HIRA NOB1 BRD4 KANSL3 ZNF830 CTDP1 SUGT1 RPS24 RPL28 CHCHD4 RPL6 ESF1 RPS2 NHP2 H3C13 NAT10 COG2 PPP6C RPS23
HAUS4 ZBTB35 CENPT PRRC2A NAPA MCM3 RPS5 BYSL DHPS GTF2H4 ZNF207 LSM4 PREB CDC40 MED4 LSM6 HAUS6 DDOST RFT1 CCT6A LSG1 XRCC5 VMP1 EMC1 UBA3
KRI1 PTPN23 RBM19 EBNA1BP2 CDC37 RNF4 TARS2 SNF8 PTPA YEATS4 SAP18 ERCC2 DICER1 EIF3G MBTPS1 URB2 DDX5 RPL15 NPAT RBMXL1 DHX9 JAZF1 DNM1L DENR COPE
RRN3 MRTO4 ARFRP1 SART1 TIMM44 TMEM258 RIOK1 KCMF1 CHORDC1 CDK2 UTP23 WDR3 PPIL4 CCNK POLR1E ZNG1B POP1 BRF1 MRGBP RUMY2 H2BC13 TPI1 PABPN1 RPTOR DNAAF10
SACM1L NOL6 RAD51 NUP107 MRPS21 CCT5 RPP14 VPS28 FARSA RPS12 EXOSC3 KATNB1 RPL26 C19orf53 NFYC CDK11A SPCS3 NUBP2 ACTB TSEN54 SRSF10 SASS6 MCL1 DDX21 CCNB1
YEATS2 RAD17 FBXO5 OTOP1 E4F1 GRWD1 POLD2 ALYREF GBF1 COPS4 HNRNPL PPP1CA HSCB LRPPRC SFSWAP RPLP1 GFER MIS12 TUBGCP3 CINP GGTLC2 TAF5 PPAN VPS54 PRPF40A
TIMM9 PIK3C3 PPP2CA PPIH KAT8 DDX47 THOC1 PFDN5 GTF2F2 USP8 SMG5 HSPE1-MOB4 FIP1L1 RARS2 ACTR8 ARGLU1 MED22 EMC4 RBM28 YBX1 LSM5 CRLS1 CCDC86 UBA5 TUBA1C
ABCF1 ZNF559 PKM RRP1 CCT8 ENO1 PCID2 EEF1G SGO1 ZC3H8 EIF2B4 NXF1 FGFR1 NSMCE1 ATP6V0D1 RTF2 MTPAP KDSR PWP1 DCTN2 AP2S1 GMPPB ZC3H18 GEMIN7 SRRM2
CPSF6 RGPD6 ACTR10 RAB7A VPS18 RPS21 MED26 PLRG1 RPSA UQCRH MRPL43 NUDC TELO2 HMGCS1 TTK CAPZB NOM1 PTDSS1 SRFBP1 POLR3E SNRNP48 PPP1R15B PELO MRPL53 TAF1B
CSTF3 RRP7A ARPC4 DDX59 GNL3 RTCB BCLAF1 PPIL2 MCM3AP HGS DIS3 H2AC20 PNO1 SIN3A RANBP2 ANAPC5 PTCD3 RNMT TAF10 TTI2 DNAJA3 TRMT5 TSEN34 JUN CMTR1
PNPT1 FAM25G SOD2 TUBGCP4 DDX27 METTL14 OSTC EIF4G2 AK6 MRPL57 ALG12 SPCS2 EIF3F NUP98 LENG8 NOP14 PPARGC1B TSG101 CCDC174 VPS13D UPF1 ATP5MF SLU7 EWSR1 SLC35B1
SKIC8 SKP1 UBE2L3 RIOK2 RMND5A MOCS3 EFL1 ORC1 RBAK-RBAKDN NSL1 USP37 RPL34 ARPC3 SEH1L KRABD5 RAD51D TSPYL5 SRP72 PGAM1 ORC5 PSMD2 GTF2E2 FAF2 YRDC ZNHIT3
LSM11 TTC1 SRP68 TRAPPC8 DDX6 RCOR1 CENPX RPL7L1 COG8 KDM8 KDM2A YY1 NOL12 HSP90B1 DNAJC8 TIMM23 CFDP1 LARS1 DHX36 EIF4E WWTR1 POLR3C SETD5 HECTD1 LCE1C
GPX4 SMARCE1 RPAP2 THOC5 ANKRD20A2P POLR2H NUBP1 DDX20 RRP15 NCAPH BUB1 CRKL DPM2 SMC5 POLRMT EMC2 MRPL10 NCKAP1 THG1L NUP160 TAF7 PCYT1A YJU2B C1QBP GTF3C6
H2BC18 PNKP PHAX NRBP1 MPHOSPH10 TRAPPC5 INTS12 AFG3L2 GNL2 ZBTB17 RPF2 MRPL45 H2BC4 YAE1 NUP153 PRPF39 GOSR2 METTL1 RPS18 NELFA METTL3 DDX11 NAA35 SPTSSA GET1
ATP1A1 MRPL12 RPAP3 SRCAP GMNN RIC1 EIF4B PRPF4 EXOC3 POTEG GTF2A1 RTEL1 SDAD1 EIF2B1 PSMC2 METAP1 COPS2 EGLN1 C9orf78 SEC63 SDHAF2 SKA3 ZNF492 HYPK RAB18
TSFM MVD SUPT16H PTK2 SLC25A28 ATP6V1D RTRAF TTC4 MRPL18 WDR26 MRPS24 PNN NAA25 CHCHD1 XRCC3 NAA20 WDR25 GET3 WDR24 TFRC NUDT4 SRF EPN3 WNK1 ANKRD11
RPE RAC1 TGS1 PPP1CB SMC6 PSMG2 DERL2 AQP7 ACTR5 PSMG1 ZNG1E MRPS14 UTP3 TEAD3 MRPS22 SRP9 PISD BCL2L1 RNF168 H2BC6 CEP131 SURF6 CWF19L2 ATP5F1E ARID1A
C19orf25 KIF18B WASHC5 LINC03124 PGD RPL41 POLR3D RPL30 UBE2C MLST8 PHF12 STX18 TIMM22 HAPSTR1 H2BC14 SYVN1 FANCL TEX10 SNAI2 SIVA1 CENPS UBC MRPL4 PSMD8 ARF4
GTF3C4 EEF2KMT ACSL3 TSEN2 TMED10 ZFP90 CSNK1A1 MRPL41 RNF8 PFDN4 UBE2Q1 NELFCD EXOSC7 TIPIN EIF2B5 PSMB1 ATP5F1B CHMP7 CCDC59 EDC4 EXOSC9 NOC2L DCTN4 DPM1 DDX1
CUL3 RTF1 NUCB1 POLE4 XRN1 EXOC4 EIF4A1 ANAPC13 ESS2 ACTR3 RPL36AL TICAM2 RPS27 ORC4 IFITM3 RHOQ NSA2 GTF3C1 ELMO2 GEMIN2 UBE2H UBE2G2 CHMP1A SLC25A26 SEC62
KANSL2 HEMK2 ELL DIDO1 IFITM2 KAT5 ARPC2 CLSPN KLC2 PTPN11 EIF3M AARS2 IRS2 NFYB HAMP PIK3R4 USF2 BCAR1 WDR83 ZRANB2 GFM1 ZNF407 HMGCR FBLIM1 INTS2
TTF2 UBIAD1 BUD13 RAB6A RSRC2 MRPS23 SDC1 TFAM MAD2L1 H2AC12 FAAP24 CENPH WASHC4 GPHRA PLA2G10 ZNF254 EXOC5 GTF3C2 GTF2H3 MRPL55 USP39 NSMCE2 BRCA1 BRAT1 COX17
SRRT LTV1 KCTD10 UBAP1 USP7 NUDCD3 CCT7 MRPS9 OPA1 TUBA1B SUMO2 CTU1 ARRB1 MRPL32 HAUS3 CD2BP2 COX7C PPRC1 TAF2 VMA12 PPME1 MRPL39 GLRX3 AP2M1 RARS1
EIF5A THAP11 PPP2R3C ATP5ME SEC16A RAD51C STRN GAR1 KRAS PRKRA TBL1XR1 GALP GTF2H2C ITGB7 MRPL16 NOS1AP GOLGA8K THAP12 VPS35 USP19 TAF1D INO80 MYO1H NBPF11 PRORP
FAM32A LRRC37A3 PPIE PDPK1 RBX1 POU5F1B MRPS5 UNC50 SCNM1 SUGP1 RINT1 RNF14 NPIPA1 HARS2 MRPL28 OR7D4 BIRC6 TERF2IP TXNDC17 UCHL5 MRPL13 MRPS6 EGLN2 GLE1 INS
TIMM29 DCTN3 EXOC8 LARP1 LARS2 ZNF574 VARS2 NOP53 EPC2 TEDC1 ZW10 SRPRB FAAP100 RIF1 VEZT GTF3C5 ITGB3 PSMD9 ALG1L1P ZFC3H1 TACC3 CCNL1 PDS5A INTS15 KANSL1
NOL11 PDCD6 STRAP SEC61B MRPS12 NDUFS5 WDR48 PRPF18 ATRIP CACNB3 ZWINT MRPL27 PSME1 COG4 FAAP20 PSMC4 OR1E2 ZNF676 MRPL44 ELP2 BAP1 DNLZ AGAP6 OR1J1 NCOA4
COG7 RNASEH2C ZNF284 TWNK UTP11 PMVK DBF4 INTS10 EARS2 WBP1 TIPRL EXT1 SPTLC1 DNAJA1 WDR33 GSTT2B ELOVL1 RCC1L RPP38 WDR70 KRTAP5-7 SEPHS1 MRPS26 KRTAP4-2 AASDHPPT
CENPC DOHH TOR2A FNBP4 FARS2 EXOC1 COQ4 WDR46 SLC7A8 NOPCHAP1 729574 OR11H1 VPS72 RMI1 ZSCAN20 ZNF253 SNRPB2 MAT2A CCDC9 HNRNPA2B1 RFC4 TERF1 RPS19BP1 HSPA14 CTDNEP1
UFL1 SNRPA CFL1 SGF29 RNASEH2A ERCC3 HAUS8 RBM42 RTTN MAEA ETAA1 CEP192 OST4 PSMC1 ATP6V1H JTB SLC39A5 PUM1 WSCD2 H2AC18 EMC6 ZNHIT6 RPF1 SRP19 PYM1
SNRNP40 INTS14 AHCY H2AC13 POLR1G CMPK1 UTP25 COG6 TPRKB HLA-C CERS2 ANP32E GSDMA FTSJ3 CEP43 POP7 EXOC2 USP1 KIF2C TECR NUP155 PPM1E GTF2H1 ICE1 KIFC2
TEN1 TMEM41B AAMP YTHDF2 COPS9 GLRX5 MRPL23 ETFB ATP5F1D USP17L5 VPS37A NDUFAB1 ASF1B POGZ MAP2K7 MED18 LAMTOR2 RNF25 NFRKB H3-3A QRICH1 SLMAP RPL17-C18orf32 FANCG H2AX
SNIP1 SETD2 MRE11 NUP35 SARS2 MZT1 NR2C2AP SLBP ZNF335 MRPS11 UTP18 MRPS34 STUB1 GTF3C3 TBCE GCN1 MRPL49 CNN2 TAF8 H2BC21 SPDL1 ZZZ3 ARHGAP11B ZBTB7A TMEM127
MYBBP1A NBPF3 BRK1 MRPL2 TUBA1A DNAJC11 DDX19B TNNT2 SARNP NUMA1 WASHC3 COMMD3 EEF1B2 TOMM70 ACIN1 FPGT-TNNI3K SGCE NBEAL1 TUBB8 EEFSEC MAPRE1 GAK SHLD1 C1QTNF4 UNC45A
FANCC CCND1 SNAPC4 HUS1 UTP6 CBLL1 KNL1 PALM2AKAP2 NDUFB4 PC FBXW11 MYBL2 CHLSN SPDYE2 COX5B ATP5F1C OR4F4 OVCA2 MRPL9 LTB4R2 FOXD4L6 OR7A10 NOL7 KRT10 HMGN2
ADSL WDR4 UBE2D3 PABIR1 ZNF816-ZNF321P NOLC1 ZNF382 WDR1 CYCS VCPIP1 ACD CLASRP MRPS16 HDAC7 TRIM49C TRMT6 CADM4 RPL29 PRKAR1A DPM3 ANKS6 PDE4DIP MSRB1 MKRN1 THOC6
FCGR1BP CSH2 SAMM50 MYADM CEP68 TAF4 CCDC51 EIF2S2 DPY19L2 MTG2 LENG1 UQCRFS1 HJV UBR5 ZNHIT1 SLC9B1 ZFP69B RPUSD4 DNAJB12 EAF1 FGFR1OP2 LST1 HM13 CENPE MRPL38
STIMATE-MUSTN1 TFB2M PDCD7 PPP4R2 COG1 PPIL1 CHCHD2 CNOT9 MRPL3 HAPLN2 DOLK SLC25A10 TAF3 MRPL20 GOLGA6A PITRM1 HOXD13 SUPT4H1 CRAMP1 PDCD6IP NPM1 TMED8 MANF BNIP1 TYMS
ENSA PPY RAD52 ZNF317 MST1 ALG6 UBE2Z ADAT2 NUFIP1 CLK2 TADA2A MRPL15 VPS29 HOXC10 WBP4 PNISR BTAF1 CYP27B1 CYB5R4 MED7 METAP2 MFN2 STON1-GTF2A1L LAMTOR3 AGAP5
LLPH MRPS35 KIF20B FZR1 SREK1 MED28 ADRM1 ELAVL1 CDC26 STARD7 FANCA DCTN1 MRPS18B GPR17 UQCRB MED10 ELOC REV3L HMGA1 TRAPPC2L ALG9 ZNF511 H1-4 BCAS2 MOK
BTF3 TCOF1 NOL8 BDP1 CAPRIN2 VPS4A NOP9 OR1D2 DHX16 UBXN4 EIF4G1 DDN UBQLN4 OR5K2 CFD C1D PLEKHN1 SUDS3 MSL1 ACTR1B TPP2 NDC1 TOE1 ZNF217 FRG2
EML2-AS1 ZNG1C ARGFX CXCL14 HCRTR1 GPR45 DDA1 CCNE1 OSBP PTAR1 MYH9 E2F1 TSSK3 SOX15 DHFR ZNF442 RAB3GAP1 MRPL51 KNTC1 PDE12 MTRNR2L8 DYNLL1 NASP TIMCC RNF181
SPATA31A6 LIN52 UBE2S OGFOD1 EPOP MED21 PRODH CYS1 MOG SPRTN NDUFB10 CIRSR HSD17B4 SURF4 GABPA GPI PARVA SRSF6 GET4 MZT2A BBLN HSD11B1L CDC42SE1 BRD2 MT2A
GGNBP2 MRPL17 GPR61 AATF H2AC4 EIPR1 PEX11B CENPP PHKG1 BCCIP MRPL35 CCDC144NL SIGLEC14 TBC1D3B VWA1 CMIP ALG8 MCM10 SNAP29 ARL4D DDRGK1 ELP4 ZNF236 UBALD1 ANAPC10
H2AZ1 MRPL1 CHGA C3orf38 TRAF2 CNOT1 DRG1 WTAP TRIP12 ATF4 GANAB SYT1 SH3RF2 CENPS-CORT FGF10 MAX SCAND1 TAF1A DOLPP1 NSMCE4A VKORC1L1 ZCCHC9 RELA DIPK1A CYFIP1
SDF2L1 CMKLR1 STRN3 LIMS1 EXOC7 ZDHHC8 NKAPD1 RBBP8 DDI2 RRP9 MRPS28 VPS52 EXT2 TADA3 SRSF4 COMMD8 CHRNG DDX52

Cells: Hs 729.T (Rhabdomyosarcoma Cell Line)
Setup: Timecourse, 21 Days
Phenotype: cell proliferation
